Organism: Homo sapiens
Source: CM4AI KOLF21J CRISPRi Gene Perturbation Atlas, Harmonizome

Up-regulated genes (248):
LRRC61, LOX, KLHL35, CCDC154, ALAS2, OR52N4, PLA2G12B, ADAM20, PRDM12, PHF19, OR6B1, DDX60, H3-7, ASB10, PLA2G2C, VPS72, ZNF16, GFRA4, TMEM132D, NOG, SIGLEC15, HAPSTR2, NEDD4L, CAPN8, KRT15,
LIAS, BMP5, ERMN, STOML3, ADGRE3, IK, BNIP3L, BDKRB2, SPAG8, OR2A2, PRSS36, LRRC63, TAF9B, A3GALT2, WDR64, UBXN10, SPATA16, MAGI2, USP54, ABCA9, HS3ST6, MAGEB17, KIAA1755, TPH1, OR2AG2,
OLIG3, ECM1, TACSTD2, MTTP, VAV1, PCP4L1, TGM3, ZNF614, TRAPPC2L, PIWIL3, COLEC10, MAPK1IP1L, TRIM7, BMX, ACP5, PFN2, ANXA11, SIGLEC11, ATP6V0D2, CLCNKA, RBM45, SLC11A1, C8orf90, MAK16, PROX2,
FLCN, INSYN1, CLCNKB, OR52K1, CD34, GOLGA8R, MAG, IFITM1, CH25H, ZNF451, SYTL3, PCDHGB5, CLEC4G, SMPD1, UGT2B7, IL11, ACOX2, CXCR4, PKD2L1, EPCIP, TMEM215, AKIRIN1, TAS2R5, KCNK4, CAPN9,
MAB21L1, DIPK2B, WNT16, UCN, APOB, GJA1, ANGPTL5, UBE2QL1, HHEX, UMOD, CDKN2C, TGM1, EXTL1, OR52E5, SCD, MC5R, TRPA1, FCRL1, CDCA2, KY, NHSL1, CLMP, LOC124902436, FADS6, SQOR,
LYNX1, TNMD, PRSS21, LTB, TRPM5, GPS1, PLA1A, LGR6, EPHA3, CD300LF, CCR6, EPHX1, PDCD1LG2, AZGP1, FIBCD1, ISL2, RHOJ, PABPC1L, ERN2, H3-3A, BPIFC, IL4, LRRC46, MDH2, MYH6,
TEKTL1, RNF17, AGTR1, ACTL8, CMPK2, FAM216B, ACVRL1, ZCCHC18, HHLA1, DRD2, HLA-A, MTARC1, RSPH10B, C5orf46, C2CD4D, RSPH4A, CAMK2A, SPATA31H1, CWC27, MATCAP2, POLR3E, APOH, TMIGD1, L3MBTL2, MS4A6E,
AVL9, ERVFRD-1, OR14A16, ZNF266, DIPK1A, THSD1, ATOH1, ABCD2, DTYMK, AKAIN1, TRHR, ARHGAP40, APOL1, ASTL, ZNF157, MUC20, GYS2, PGA5, MYO7A, OSGIN1, DUSP29, HTR6, FAM161B, TMEM120B, ZNF608,
RHOF, CSMD3, CARD19, CDK1, LHX2, DRC5, SPTY2D1, TYR, FMO3, ANKS4B, CCN5, ATOH7, AKR1B15, B4GALT7, PSG9, SLC45A2, ARHGAP33, RNF7, RASAL3, ODAD1, C10orf90, AQP6, RNF39, MC4R, SMIM43,
FAM90A11, GPR149, DEPP1, VNN2, SNX16, STRIT1, DNASE1, SEC14L3, DPH1, SIGLEC5, C1QL2, MMP10, OXLD1, OR2A12, CLEC9A, IL1RAPL2, LY96, SAXO5, CCR8, SPIN3, KRT86, TMEM52B, SMIM22

Silenced gene: HTRA1
